Organism: Homo sapiens
Source: Enrichr library LINCS L1000 Chem Pert
Set type: genes differentially expressed after treatment with a drug or compound
Resource: https://clue.io/

Up-regulated or higher (75):
GNB5, NAXD, CCNF, CA12, AMZ2, KARS1, PRPF3, LRPAP1, ABR, P2RY14, ADH5, NFATC3, FAM184A, CRBN, HLA-DRA, HUS1, TAOK1, ARHGAP28, C2orf68, FBXL12, CHCHD7, ADAP1, IFT122, DIPK2B, ITGA4,
COPZ2, EMILIN1, AGRN, PRDX6, GYG2, P2RY2, REEP5, ALG8, CYP2E1, IDH3A, CLPX, IFRD1, CHRDL1, PTGES, KCNA10, DLGAP2, HHEX, NPAS2, CACYBP, DHRS3, DSG2, PMEPA1, TBXA2R, PKP3, BUB1,
ASGR2, CLTA, DKFZP434A062, IL12A, BRCA2, ENOX2, ABL1, GCLC, BAZ2A, ASMT, ZNF132, JPT2, NOX1, EMX2, DHRS2, RBCK1, APBB2, OSBPL7, BTF3P11, ERG28, BATF, ANK1, TGFBR2, CLDN18, CASP6

Down-regulated or lower (35):
CLPP, MTCL1, ZNHIT6, SATB1, ZNHIT2, AURKA, CAMSAP1, ZNHIT3, KRIT1, DLGAP1, CACNB1, ZNF787, PLEKHH3, HAVCR1, TP53BP1, ALDH6A1, GABRR2, L1CAM, EXT2, MYG1, EED, MIIP, CCR6, PHKB, SH3BP5,
DTNA, ZNF783, HDAC6, ZNF79, ARHGAP25, SLC1A4, ARID1A, EIF5A2, PTPRF, DAXX

Gene list: CPC006 HCC515 6H-BRD-A18763547-10.0
